N6022
Homo sapiens, Harmonizome dataset DeepCoverMOA Drug Mechanisms of Action

Link: https://pubchem.ncbi.nlm.nih.gov/compound/44623946
Set type: drug perturbation
Association: gene-small molecule associations by differential expression of gene following small molecule perturbation
Measurement: protein expression by mass spectrometry

High expression (99):
- CFD (complement factor D)
- CKM (creatine kinase, M-type)
- ATP9A (ATPase phospholipid transporting 9A)
- MADD (MAP kinase activating death domain)
- ADGRF1 (adhesion G protein-coupled receptor F1)
- SET (SET nuclear proto-oncogene)
- N4BP3 (NEDD4 binding protein 3)
- NKD2 (NKD inhibitor of Wnt signaling pathway 2)
- AUNIP (aurora kinase A and ninein interacting protein)
- PLK4 (polo like kinase 4)
- TOMM7 (translocase of outer mitochondrial membrane 7)
- OTC (ornithine transcarbamylase)
- TCIRG1 (T cell immune regulator 1, ATPase H+ transporting V0 subunit a3)
- SLC6A6 (solute carrier family 6 member 6)
- FBXW5 (F-box and WD repeat domain containing 5)
- SMTN (smoothelin)
- FBXW8 (F-box and WD repeat domain containing 8)
- JUND (JunD proto-oncogene, AP-1 transcription factor subunit)
- FAAP24 (FA core complex associated protein 24)
- SCAND1 (SCAN domain containing 1)
- EPB41L1 (erythrocyte membrane protein band 4.1 like 1)
- SUMO2 (small ubiquitin like modifier 2)
- MT1F (metallothionein 1F)
- CDKN1B (cyclin dependent kinase inhibitor 1B)
- BEND7 (BEN domain containing 7)
- FAN1 (FANCD2 and FANCI associated nuclease 1)
- TOR1AIP2 (torsin 1A interacting protein 2)
- SLC41A2 (solute carrier family 41 member 2)
- HYLS1 (HYLS1 centriolar and ciliogenesis associated)
- HIPK3 (homeodomain interacting protein kinase 3)
- PMS2 (PMS1 homolog 2, mismatch repair system component)
- LRRC8B (leucine rich repeat containing 8 VRAC subunit B)
- PSMB9 (proteasome 20S subunit beta 9)
- RNPEPL1 (arginyl aminopeptidase like 1)
- HSPA1L (heat shock protein family A (Hsp70) member 1 like)
- LZTS1 (leucine zipper tumor suppressor 1)
- GPANK1 (G-patch domain and ankyrin repeats 1)
- SH3BGRL2 (SH3 domain binding glutamate rich protein like 2)
- ANKRD13C (ankyrin repeat domain 13C)
- CLIC6 (CLIC family member 6)
- TP73 (tumor protein p73)
- PIGW (phosphatidylinositol glycan anchor biosynthesis class W)
- EPHA1 (EPH receptor A1)
- ABHD3 (abhydrolase domain containing 3, phospholipase)
- EIF5A2 (eukaryotic translation initiation factor 5A2)
- GSKIP (GSK3B interacting protein)
- SF1 (splicing factor 1)
- DEF8 (differentially expressed in FDCP 8 homolog)
- HOXB8 (homeobox B8)
- RPL26 (ribosomal protein L26)
- ZNF761 (zinc finger protein 761)
- HSD11B2 (hydroxysteroid 11-beta dehydrogenase 2)
- MIEF1 (mitochondrial elongation factor 1)
- TFR2 (transferrin receptor 2)
- LRFN1 (leucine rich repeat and fibronectin type III domain containing 1)
- ST6GALNAC4 (ST6 N-acetylgalactosaminide alpha-2,6-sialyltransferase 4)
- RNF141 (ring finger protein 141)
- CRELD1 (CRELD disulfide isomerase 1)
- GREB1L (GREB1 like retinoic acid receptor coactivator)
- IL6ST (interleukin 6 cytokine family signal transducer)
- MINDY4 (MINDY lysine 48 deubiquitinase 4)
- CEP104 (centrosomal protein 104)
- SLC25A28 (solute carrier family 25 member 28)
- ZC3H14 (zinc finger CCCH-type containing 14)
- VIM (vimentin)
- ARL14EPL (ARF like GTPase 14 effector protein like)
- SGCB (sarcoglycan beta)
- GEMIN2 (gem nuclear organelle associated protein 2)
- SP110 (SP110 nuclear body protein)
- CILP2 (cartilage intermediate layer protein 2)
- SLC27A3 (solute carrier family 27 member 3)
- AP5S1 (adaptor related protein complex 5 subunit sigma 1)
- SEPTIN4 (septin 4)
- LIPT1 (lipoyltransferase 1)
- PPTC7 (protein phosphatase targeting COQ7)
- DIPK1A (divergent protein kinase domain 1A)
- CCDC57 (coiled-coil domain containing 57)
- SERAC1 (serine active site containing 1)
- PPP1R35 (protein phosphatase 1 regulatory subunit 35)
- TAF9B (TATA-box binding protein associated factor 9b)
- ACP6 (acid phosphatase 6, lysophosphatidic)
- DUS4L (dihydrouridine synthase 4 like)
- GPRC5B (G protein-coupled receptor class C group 5 member B)
- CALD1 (caldesmon 1)
- IGFN1 (immunoglobulin like and fibronectin type III domain containing 1)
- SLC1A3 (solute carrier family 1 member 3)
- SLC16A3 (solute carrier family 16 member 3)
- CRIM1 (cysteine rich transmembrane BMP regulator 1)
- GAS6 (growth arrest specific 6)
- PLEKHA8 (pleckstrin homology domain containing A8)
- ANTXR1 (ANTXR cell adhesion molecule 1)
- JOSD1 (Josephin domain containing 1)
- PLEKHG6 (pleckstrin homology and RhoGEF domain containing G6)
- GRID1 (glutamate ionotropic receptor delta type subunit 1)
- ZNF33A (zinc finger protein 33A)
- CCNG1 (cyclin G1)
- C6orf136 (chromosome 6 open reading frame 136)
- ABAT (4-aminobutyrate aminotransferase)
- STX1A (syntaxin 1A)

Low expression (100):
- CNTLN (centlein)
- E2F8 (E2F transcription factor 8)
- ZDHHC12 (zDHHC palmitoyltransferase 12)
- MEX3A (mex-3 RNA binding family member A)
- MARCHF7 (membrane associated ring-CH-type finger 7)
- RASSF8 (Ras association domain family member 8)
- MISP3 (MISP family member 3)
- ALG14 (ALG14 UDP-N-acetylglucosaminyltransferase subunit)
- MIB2 (MIB E3 ubiquitin protein ligase 2)
- XTBD1 (XRN2 binding domain containing 1)
- C14orf119 (chromosome 14 open reading frame 119)
- ODF2L (outer dense fiber of sperm tails 2 like)
- MVB12B (multivesicular body subunit 12B)
- PTPN18 (protein tyrosine phosphatase non-receptor type 18)
- RNASET2 (ribonuclease T2)
- TNNC2 (troponin C2, fast skeletal type)
- SLC25A36 (solute carrier family 25 member 36)
- BPTF (bromodomain PHD finger transcription factor)
- FZD7 (frizzled class receptor 7)
- TLE5 (TLE family member 5, transcriptional modulator)
- EPC1 (enhancer of polycomb 1)
- ENDOV (endonuclease V)
- COX19 (cytochrome c oxidase assembly factor COX19)
- WIPI1 (WD repeat domain, phosphoinositide interacting 1)
- ZWINT (ZW10 interacting kinetochore protein)
- PIP5K1C (phosphatidylinositol-4-phosphate 5-kinase type 1 gamma)
- KPTN (kaptin, actin binding protein)
- BRF2 (BRF2 general transcription factor IIIB subunit)
- RFNG (RFNG O-fucosylpeptide 3-beta-N-acetylglucosaminyltransferase)
- KIF3C (kinesin family member 3C)
- YAF2 (YY1 associated factor 2)
- TBC1D12 (TBC1 domain family member 12)
- KLF4 (KLF transcription factor 4)
- TOMM5 (translocase of outer mitochondrial membrane 5)
- HNF4A (hepatocyte nuclear factor 4 alpha)
- SPIN4 (spindlin family member 4)
- TAF4B (TATA-box binding protein associated factor 4b)
- ZNRF2 (zinc and ring finger 2)
- RAD54L (RAD54 like)
- PBLD (phenazine biosynthesis like protein domain containing)
- TNIP2 (TNFAIP3 interacting protein 2)
- PDE7A (phosphodiesterase 7A)
- MDM4 (MDM4 regulator of p53)
- IFT70A (intraflagellar transport 70A)
- STK16 (serine/threonine kinase 16)
- BRK1 (BRICK1 subunit of SCAR/WAVE actin nucleating complex)
- CBX7 (chromobox 7)
- GLRX (glutaredoxin)
- RASSF1 (Ras association domain family member 1)
- TRPT1 (tRNA phosphotransferase 1)
- FBLIM1 (filamin binding LIM protein 1)
- NUCB2 (nucleobindin 2)
- KMT5C (lysine methyltransferase 5C)
- TRAF3IP2 (TRAF3 interacting protein 2)
- FAM133A (family with sequence similarity 133 member A)
- ZNF175 (zinc finger protein 175)
- TMEM51 (transmembrane protein 51)
- FBXO31 (F-box protein 31)
- CPTP (ceramide-1-phosphate transfer protein)
- CHSY3 (chondroitin sulfate synthase 3)
- RNF7 (ring finger protein 7)
- TMEM39B (transmembrane protein 39B)
- GTF3C6 (general transcription factor IIIC subunit 6)
- ITGB1BP1 (integrin subunit beta 1 binding protein 1)
- RPGR (retinitis pigmentosa GTPase regulator)
- DYSF (dysferlin)
- KDELR2 (KDEL endoplasmic reticulum protein retention receptor 2)
- BLTP1 (bridge-like lipid transfer protein family member 1)
- TLE1 (TLE family member 1, transcriptional corepressor)
- SELENOI (selenoprotein I)
- ZBTB1 (zinc finger and BTB domain containing 1)
- NQO2 (N-ribosyldihydronicotinamide:quinone dehydrogenase 2)
- FLYWCH1 (FLYWCH-type zinc finger 1)
- ZFP36L1 (ZFP36 like 1 zinc finger CCCH-type)
- BDP1 (BDP1 general transcription factor IIIB subunit)
- ALG3 (ALG3 alpha-1,3- mannosyltransferase)
- LENG1 (leukocyte receptor cluster member 1)
- NENF (neudesin neurotrophic factor)
- SLC43A2 (solute carrier family 43 member 2)
- TBC1D8 (TBC1 domain family member 8)
- ANKRD39 (ankyrin repeat domain 39)
- MCFD2 (multiple coagulation factor deficiency 2, ER cargo receptor complex subunit)
- COMMD1 (copper metabolism domain containing 1)
- ZNF600 (zinc finger protein 600)
- PPP2R3C (protein phosphatase 2 regulatory subunit B''gamma)
- DMGDH (dimethylglycine dehydrogenase)
- VSIG10 (V-set and immunoglobulin domain containing 10)
- FBXL8 (F-box and leucine rich repeat protein 8)
- SOCS7 (suppressor of cytokine signaling 7)
- NTSR1 (neurotensin receptor 1)
- SLC25A23 (solute carrier family 25 member 23)
- SETD5 (SET domain containing 5)
- LGALS1 (galectin 1)
- HTD2 (hydroxyacyl-thioester dehydratase type 2)
- DALRD3 (DALR anticodon binding domain containing 3)
- BBS1 (Bardet-Biedl syndrome 1)
- FAM171A2 (family with sequence similarity 171 member A2)
- COX10 (cytochrome c oxidase assembly factor heme A:farnesyltransferase COX10)
- CAMKMT (calmodulin-lysine N-methyltransferase)
- ICOSLG (inducible T cell costimulator ligand)
